# CRCGN017_MCF10A.WT.HP_24H:I02

Organism: Homo sapiens
Source: Harmonizome dataset Carcinogenome Chemical Perturbation Carcinogenicity Signatures
Set type: small molecule perturbation
Association: gene-small molecule perturbation associations by differential expression of gene following small molecule perturbation
Measurement: gene expression by L1000 assay

o-aminoazotoluene 33.27 um perturbation at 24 h in MCF10A.WT.HP (Carcinogenome)

Increased expression (28):
- MAMLD1 (mastermind like domain containing 1)
- CASP10 (caspase 10)
- KCTD5 (potassium channel tetramerization domain containing 5)
- ACLY (ATP citrate lyase)
- FCHO1 (FCH and mu domain containing endocytic adaptor 1)
- LSR (lipolysis stimulated lipoprotein receptor)
- GIMAP6 (GTPase, IMAP family member 6)
- ADA2 (adenosine deaminase 2)
- GIMAP4 (GTPase, IMAP family member 4)
- NOL4 (nucleolar protein 4)
- GLRX (glutaredoxin)
- DUSP9 (dual specificity phosphatase 9)
- DYRK4 (dual specificity tyrosine phosphorylation regulated kinase 4)
- SLC5A6 (solute carrier family 5 member 6)
- GIMAP5 (GTPase, IMAP family member 5)
- RNF144A (ring finger protein 144A)
- RNASE6 (ribonuclease A family member 6)
- TAPBPL (TAP binding protein like)
- PECAM1 (platelet and endothelial cell adhesion molecule 1)
- UBASH3A (ubiquitin associated and SH3 domain containing A)
- ADAT1 (adenosine deaminase tRNA specific 1)
- TESPA1 (thymocyte expressed, positive selection associated 1)
- CADM1 (cell adhesion molecule 1)
- GAL3ST4 (galactose-3-O-sulfotransferase 4)
- CASP1 (caspase 1)
- DOK5 (docking protein 5)
- RASIP1 (Ras interacting protein 1)
- KCTD13 (potassium channel tetramerization domain containing 13)

Decreased expression (18):
- CD81 (CD81 molecule)
- CDC45 (cell division cycle 45)
- WASHC4 (WASH complex subunit 4)
- CD58 (CD58 molecule)
- KRT14 (keratin 14)
- CREG1 (cellular repressor of E1A stimulated genes 1)
- BASP1 (brain abundant membrane attached signal protein 1)
- ARID4B (AT-rich interaction domain 4B)
- POLR2I (RNA polymerase II subunit I)
- TM9SF3 (transmembrane 9 superfamily member 3)
- TCEA2 (transcription elongation factor A2)
- HOXA5 (homeobox A5)
- REXO2 (RNA exonuclease 2)
- MTCL1 (microtubule crosslinking factor 1)
- EXOSC4 (exosome component 4)
- PRKCZ (protein kinase C zeta)
- SIAH2 (siah E3 ubiquitin protein ligase 2)
- HSPB8 (heat shock protein family B (small) member 8)
